NVP-BHG712_LOX-IMVI
Homo sapiens, Harmonizome dataset Tahoe Therapeutics Tahoe 100M Perturbation Atlas

NVP-BHG712 perturbation in LOX-IMVI cell line (Tahoe Therapeutics)

Set type: drug perturbation
Association: gene-drug perturbation associations by differential expression of gene following drug perturbation
Measurement: gene expression by RNA-seq

Increased expression (100):
- NEDD4L (NEDD4 like E3 ubiquitin protein ligase)
- LOC112694756 (uncharaterized LOC112694756)
- EEF2 (eukaryotic translation elongation factor 2)
- HIVEP2 (HIVEP zinc finger 2)
- ABL2 (ABL proto-oncogene 2, non-receptor tyrosine kinase)
- EFNA5 (ephrin A5)
- DTNA (dystrobrevin alpha)
- EEF1A1 (eukaryotic translation elongation factor 1 alpha 1)
- INTS6 (integrator complex subunit 6)
- HSPA8 (heat shock protein family A (Hsp70) member 8)
- SAMD4A (sterile alpha motif domain containing 4A)
- MCL1 (MCL1 apoptosis regulator, BCL2 family member)
- FLNA (filamin A)
- HNRNPA2B1 (heterogeneous nuclear ribonucleoprotein A2/B1)
- MYO10 (myosin X)
- MYH9 (myosin heavy chain 9)
- TRIO (trio Rho guanine nucleotide exchange factor)
- GLS2 (glutaminase 2)
- ZSWIM6 (zinc finger SWIM-type containing 6)
- DDAH1 (dimethylarginine dimethylaminohydrolase 1)
- PLEC (plectin)
- PPP1R15A (protein phosphatase 1 regulatory subunit 15A)
- TEAD1 (TEA domain transcription factor 1)
- FRMD6 (FERM domain containing 6)
- RPL3 (ribosomal protein L3)
- HSP90AB1 (heat shock protein 90 alpha family class B member 1)
- CORO1C (coronin 1C)
- LDHA (lactate dehydrogenase A)
- NFAT5 (nuclear factor of activated T cells 5)
- ERRFI1 (ERBB receptor feedback inhibitor 1)
- PLOD2 (procollagen-lysine,2-oxoglutarate 5-dioxygenase 2)
- SMURF2 (SMAD specific E3 ubiquitin protein ligase 2)
- MARCHF4 (membrane associated ring-CH-type finger 4)
- SLC2A3 (solute carrier family 2 member 3)
- TRIP12 (thyroid hormone receptor interactor 12)
- PRKCE (protein kinase C epsilon)
- PBX3 (PBX homeobox 3)
- UAP1 (UDP-N-acetylglucosamine pyrophosphorylase 1)
- MSN (moesin)
- NPM1 (nucleophosmin 1)
- KPNA4 (karyopherin subunit alpha 4)
- ASPH (aspartate beta-hydroxylase)
- CTNNA1 (catenin alpha 1)
- MCTP1 (multiple C2 and transmembrane domain containing 1)
- NAV1 (neuron navigator 1)
- PICALM (phosphatidylinositol binding clathrin assembly protein)
- HDAC9 (histone deacetylase 9)
- APLP2 (amyloid beta precursor like protein 2)
- CRIM1 (cysteine rich transmembrane BMP regulator 1)
- HMGA2 (high mobility group AT-hook 2)
- TPM3 (tropomyosin 3)
- MGAT5 (alpha-1,6-mannosylglycoprotein 6-beta-N-acetylglucosaminyltransferase)
- EIF4H (eukaryotic translation initiation factor 4H)
- NUP58 (nucleoporin 58)
- ACTN1 (actinin alpha 1)
- MAP4K4 (mitogen-activated protein kinase kinase kinase kinase 4)
- SIPA1L3 (signal induced proliferation associated 1 like 3)
- RUNX1 (RUNX family transcription factor 1)
- NABP1 (nucleic acid binding protein 1)
- PRRC2A (proline rich coiled-coil 2A)
- ADAM32 (ADAM metallopeptidase domain 32)
- DYNC1H1 (dynein cytoplasmic 1 heavy chain 1)
- OGT (O-linked N-acetylglucosamine (GlcNAc) transferase)
- FNDC3B (fibronectin type III domain containing 3B)
- BRIP1 (BRCA1 interacting DNA helicase 1)
- AHNAK (AHNAK nucleoprotein)
- BCAR3 (BCAR3 adaptor protein, NSP family member)
- DDX5 (DEAD-box helicase 5)
- EXT1 (exostosin glycosyltransferase 1)
- ASAP1 (ArfGAP with SH3 domain, ankyrin repeat and PH domain 1)
- TLE4 (TLE family member 4, transcriptional corepressor)
- ASCC3 (activating signal cointegrator 1 complex subunit 3)
- EPG5 (ectopic P-granules 5 autophagy tethering factor)
- ANO6 (anoctamin 6)
- ETS1 (ETS proto-oncogene 1, transcription factor)
- MICAL2 (microtubule associated monooxygenase, calponin and LIM domain containing 2)
- EIF4B (eukaryotic translation initiation factor 4B)
- PPP6R3 (protein phosphatase 6 regulatory subunit 3)
- LPP (LIM domain containing preferred translocation partner in lipoma)
- SLC9A1 (solute carrier family 9 member A1)
- ABL1 (ABL proto-oncogene 1, non-receptor tyrosine kinase)
- CUL3 (cullin 3)
- IPO7 (importin 7)
- AEBP2 (AE binding protein 2)
- NCOR2 (nuclear receptor corepressor 2)
- EIF4G2 (eukaryotic translation initiation factor 4 gamma 2)
- RPS18 (ribosomal protein S18)
- DCBLD2 (discoidin, CUB and LCCL domain containing 2)
- GBE1 (1,4-alpha-glucan branching enzyme 1)
- SFPQ (splicing factor proline and glutamine rich)
- SRRM2 (serine/arginine repetitive matrix 2)
- EIF3H (eukaryotic translation initiation factor 3 subunit H)
- HNRNPA1 (heterogeneous nuclear ribonucleoprotein A1)
- SDCCAG8 (SHH signaling and ciliogenesis regulator SDCCAG8)
- BNIP3 (BCL2 interacting protein 3)
- PFKFB3 (6-phosphofructo-2-kinase/fructose-2,6-biphosphatase 3)
- PRELID2 (PRELI domain containing 2)
- AGO2 (argonaute RISC catalytic component 2)
- DOCK1 (dedicator of cytokinesis 1)
- ERO1A (endoplasmic reticulum oxidoreductase 1 alpha)

Decreased expression (100):
VIM, GAPDH, TMSB10, RPS6, TPT1, PTMA, MMP12, AKAP12, PLEKHA5, MT2A, LSAMP, FTL, C2CD2, RPLP1, RPL35A, TXNRD1, IFI16, RPL8, WSB1, CALM1, RPLP2, KPNB1, CAVIN1, LIMS1, RPS19,
GNAS, SRGAP1, NAP1L1, KCNQ5, HSP90B1, TPM4, RPL36A, ATRX, ENKUR, RBMS1, RPS27A, KIAA1217, PRKG1, UQCRB, RPS8, EIF5B, PGK1, RPS24, RPL38, RPL31, TNNC1, ARHGAP18, MAP4, SERPINE1, RPL12,
SCAF11, PHACTR1, RBM25, RPL28, NUCKS1, HAS2, MARCKS, NRP2, GCC2, KHDRBS1, LRRFIP1, RPL37A, SEPTIN7, SPARC, VDAC1, HMGA1, CSTB, BTG1, POTEF, PTBP3, ANTXR2, HMGB1, YBX3, RPS29, CDC42BPA,
RPL9, UGCG, RPS15, RPL32, KMT2A, YWHAB, CNOT2, LMAN1, ZMYND8, BMPR2, PFN1, SCD, RPL36, RPL26, RPLP0, ACTR2, RPL7A, KANK1, PNISR, MTDH, RPS25, TTC3, RPS16, CDH13, MAPKAP1
